Gene set: CPC011 A549 24H-linezolid-10.0
Species: Homo sapiens
Database: Enrichr library LINCS L1000 Chem Pert
Set type: genes differentially expressed after treatment with a drug or compound
Resource: https://clue.io/

Up-regulated or higher (67):
- ABCD3 (ATP binding cassette subfamily D member 3)
- ADH5 (alcohol dehydrogenase 5 (class III), chi polypeptide)
- ADRA2A (adrenoceptor alpha 2A)
- ADRA2B (adrenoceptor alpha 2B)
- AFM (afamin)
- AMT (aminomethyltransferase)
- AMZ2 (archaelysin family metallopeptidase 2)
- ANP32A (acidic nuclear phosphoprotein 32 family member A)
- AP1M2 (adaptor related protein complex 1 subunit mu 2)
- APBA1 (amyloid beta precursor protein binding family A member 1)
- APOBEC3A (apolipoprotein B mRNA editing enzyme catalytic subunit 3A)
- APOOL (apolipoprotein O like)
- ARFIP1 (ARF interacting protein 1)
- ARID5B (AT-rich interaction domain 5B)
- ASB4 (ankyrin repeat and SOCS box containing 4)
- ATG9A (autophagy related 9A)
- ATP2B1 (ATPase plasma membrane Ca2+ transporting 1)
- ATP8A1 (ATPase phospholipid transporting 8A1)
- B9D2 (B9 domain containing 2)
- BTBD2 (BTB domain containing 2)
- BTF3P11 (basic transcription factor 3 pseudogene 11)
- BTNL2 (butyrophilin like 2)
- BUB1 (BUB1 mitotic checkpoint serine/threonine kinase)
- C11orf71 (chromosome 11 open reading frame 71)
- C1orf35 (chromosome 1 open reading frame 35)
- C6orf120 (chromosome 6 open reading frame 120)
- CASP6 (caspase 6)
- CCDC144A (coiled-coil domain containing 144A)
- CCDC59 (coiled-coil domain containing 59)
- CCHCR1 (coiled-coil alpha-helical rod protein 1)
- CD58 (CD58 molecule)
- COG7 (component of oligomeric golgi complex 7)
- COLGALT2 (collagen beta(1-O)galactosyltransferase 2)
- CREB3L1 (cAMP responsive element binding protein 3 like 1)
- CYP1A2 (cytochrome P450 family 1 subfamily A member 2)
- CYTH1 (cytohesin 1)
- DCAF6 (DDB1 and CUL4 associated factor 6)
- DNAI2 (dynein axonemal intermediate chain 2)
- DPH2 (diphthamide biosynthesis 2)
- EAPP (E2F associated phosphoprotein)
- EIF3M (eukaryotic translation initiation factor 3 subunit M)
- ELOC (elongin C)
- ERG (ETS transcription factor ERG)
- FLT1 (fms related receptor tyrosine kinase 1)
- FOSL1 (FOS like 1, AP-1 transcription factor subunit)
- FRZB (frizzled related protein)
- GINS2 (GINS complex subunit 2)
- GLUL (glutamate-ammonia ligase)
- HADHB (hydroxyacyl-CoA dehydrogenase trifunctional multienzyme complex subunit beta)
- IDH2 (isocitrate dehydrogenase (NADP(+)) 2)
- LGI1 (leucine rich glioma inactivated 1)
- NOL3 (nucleolar protein 3)
- PPFIBP2 (PPFIB scaffold protein 2)
- PRCP (prolylcarboxypeptidase)
- RASGRF1 (Ras protein specific guanine nucleotide releasing factor 1)
- RRN3 (RNA polymerase I transcription factor RRN3)
- RSU1 (Ras suppressor protein 1)
- SLC14A2 (solute carrier family 14 member 2)
- SLC5A6 (solute carrier family 5 member 6)
- SMYD3 (SET and MYND domain containing 3)
- TATDN2 (TatD DNase domain containing 2)
- TNK2 (tyrosine kinase non receptor 2)
- TRIM13 (tripartite motif containing 13)
- USP14 (ubiquitin specific peptidase 14)
- VPS26C (VPS26 endosomal protein sorting factor C)
- VPS50 (VPS50 subunit of EARP/GARPII complex)
- ZNF813 (zinc finger protein 813)

Down-regulated or lower (53):
- XBP1 (X-box binding protein 1)
- TGM3 (transglutaminase 3)
- KCNJ12 (potassium inwardly rectifying channel subfamily J member 12)
- BET1 (Bet1 golgi vesicular membrane trafficking protein)
- MSX1 (msh homeobox 1)
- GYG2 (glycogenin 2)
- PRDX3 (peroxiredoxin 3)
- GPRASP3 (G protein-coupled receptor associated sorting protein family member 3)
- ADK (adenosine kinase)
- MARS1 (methionyl-tRNA synthetase 1)
- NRIP3 (nuclear receptor interacting protein 3)
- SERPINA6 (serpin family A member 6)
- RAC2 (Rac family small GTPase 2)
- ATP6V0C (ATPase H+ transporting V0 subunit c)
- CDKN2D (cyclin dependent kinase inhibitor 2D)
- ASAP2 (ArfGAP with SH3 domain, ankyrin repeat and PH domain 2)
- ARHGAP35 (Rho GTPase activating protein 35)
- FERMT2 (FERM domain containing kindlin 2)
- GYS1 (glycogen synthase 1)
- BAG3 (BAG cochaperone 3)
- VIPAS39 (VPS33B interacting protein, apical-basolateral polarity regulator, spe-39 homolog)
- TRAM2 (translocation associated membrane protein 2)
- CARMIL1 (capping protein regulator and myosin 1 linker 1)
- ALX3 (ALX homeobox 3)
- CCNC (cyclin C)
- PRPF18 (pre-mRNA processing factor 18)
- KDM3A (lysine demethylase 3A)
- AKT1 (AKT serine/threonine kinase 1)
- BRD3OS (BRD3 opposite strand)
- MVB12B (multivesicular body subunit 12B)
- CHML (CHM like Rab escort protein)
- KRT31 (keratin 31)
- ELF5 (E74 like ETS transcription factor 5)
- MRM1 (mitochondrial rRNA methyltransferase 1)
- EPHB2 (EPH receptor B2)
- UBE2L6 (ubiquitin conjugating enzyme E2 L6)
- ULK2 (unc-51 like autophagy activating kinase 2)
- COCH (cochlin)
- IGFBP6 (insulin like growth factor binding protein 6)
- AGPAT4 (1-acylglycerol-3-phosphate O-acyltransferase 4)
- NREP (neuronal regeneration related protein)
- CALU (calumenin)
- SH3BP5 (SH3 domain binding protein 5)
- FDFT1 (farnesyl-diphosphate farnesyltransferase 1)
- CPSF4 (cleavage and polyadenylation specific factor 4)
- CTTN (cortactin)
- DBI (diazepam binding inhibitor, acyl-CoA binding protein)
- CLINT1 (clathrin interactor 1)
- PROS1 (protein S)
- LLPH (LLP homolog, long-term synaptic facilitation factor)
- DBH (dopamine beta-hydroxylase)
- BSPRY (B-box and SPRY domain containing)
- UGCG (UDP-glucose ceramide glucosyltransferase)
